# PIAS1 Depletion human GSE44024 sample 37

Organism: Homo sapiens
Source: Enrichr library Gene Perturbations from GEO
Set type: genes differentially expressed after knockdown, knockout, mutation or overexpression of the named gene
Resource: http://www.ncbi.nlm.nih.gov/geo/

Up-regulated or higher (328):
ABL1, ACAT1, ADGRF5, ADSL, AGPAT1, AHCYL1, AKR1B1, ANXA1, AP1S1, AP2M1, AP3S1, APH1A, APP, ARF4, ARL5A, ARPC1A, ATP5MF, ATP5PB, ATP5PD, AURKA, B2M, BACE2, BAG6, BCAP31, BIRC2,
BMP4, BNIP3, BTN3A2, CALM3, CAPG, CASK, CAV2, CAVIN1, CCN1, CCNA2, CCNB1, CCNB2, CD2AP, CD74, CD9, CD99, CDA, CDC25B, CDK1, CDKN3, CEBPD, CERS2, CIB1, CKS1B, CKS2,
CLIC1, CNBP, CNOT7, CNOT8, COA3, CORO1C, COX6B1, COX6C, COX7B, COX8A, CREG1, CSF1, CSNK2B, CST3, CST7, CSTB, CTDNEP1, CTNNAL1, CTSA, CTSD, CUTA, CYP1B1, DAD1, DARS1, DCTN3,
DDAH1, DDAH2, DDIT4, DEK, DLD, DLGAP5, ECHDC3, ECI2, EHF, EIF3CL, EIF4A3, ENO1, EPHX1, ERO1A, FAM114A1, FAM120A, FHL1, FOSL1, FOSL2, FUCA1, FUT8, GABARAP, GALNT7, GAS6, GNB2,
GNG5, GNPDA1, GPSM2, GPX1, GPX3, GPX4, GSTM3, GSTP1, GTF3A, H1-0, H1-10, HACD1, HAUS4, HCFC1R1, HCP5, HEXB, HGS, HIGD2A, HILPDA, HLA-B, HLA-C, HLA-DMA, HLA-DMB, HLA-DPA1, HLA-DPB1,
HLA-DRA, HLA-DRB1, HLA-DRB4, HLA-DRB5, HLA-E, HLA-F, HLA-G, HLA-J, HMGA1, HMGN4, HNRNPK, HSD17B11, HSPA5, HSPB1, IARS1, IARS2, ID1, IDH1, IER3, IFITM2, ISG15, JUNB, KIF20A, KIF4A, KLHDC2,
KPNA2, KRT19, LAMP2, LAMTOR5, LCN2, LGALS1, LGALS3BP, LITAF, LOC440434, LOX, LRIG1, LRRC61, LSM3, LY6E, MAGED1, MAPK3, MATN2, MB, MCM2, MCM3, MCM6, MEA1, MELK, MGST3, MIF,
MORC4, MPC2, MRPL33, MRPS7, MT1H, MT1HL1, MTHFD1, MXI1, MXRA7, NDUFA1, NDUFAF3, NDUFS3, NDUFV1, NEDD8, NELFE, NEU1, NFIL3, NFKBIA, NIPSNAP1, NNMT, NONO, NOX5, NPC2, NRAS, NUCB2,
P4HB, PBK, PCNA, PDCD10, PFN1, PGAM1, PGRMC1, PKM, PLAAT4, PLAC8, PLAT, PLAU, PLK2, PLP2, PLS3, POLE3, POLR2L, PPDPF, PPP1R11, PRC1, PRDX3, PRDX4, PSMB8, PSMB9, PSMD10,
PSME1, PSRC1, PTENP1, PTP4A1, PTPRO, PTTG1, PTTG1IP, PYCR1, RABAC1, RAD21, RARRES2, RASA1, RBM39, RBPJ, REPIN1, REXO2, RHOC, RNH1, RPL13, RPL14, RPL23, RPL34, RPL35, RPL36, RPL36A,
RPL37, RPL38, RPL8, RPS14P3, RPS21, RPS27A, RPS9, RRM2, RTL8C, S100A2, S100A4, SAE1, SDCBP, SEPTIN9, SERTAD2, SH3BGRL, SH3BGRL3, SH3GLB1, SIK1, SKAP2, SLC25A5, SLC2A4RG, SLC30A1, SLC43A3, SNRPC,
SRGN, SRP14, SSNA1, SSR4, STC1, SUMO3, SUMO4, SYNGR2, TAF10, TAGLN2, TALDO1, TGFBR3, TGM2, THBD, TIMP2, TK1, TKT, TM4SF1, TMA7, TMBIM6, TMEM123, TMSB10, TNFRSF21, TNKS2, TOMM6,
TPX2, TRIP10, TSN, TSPAN3, TSPO, TUBB, TUBB3, TUBB4B, TXNRD1, UBE2A, UBE2C, UBE2D3, UBE2Z, UBL5, UGCG, UQCR10, UQCR11, UQCRQ, UXT, VAPA, VAT1, VDAC1, VDAC2, VEGFB, VPS26A,
VPS28, WBP2, ZFAND5

Down-regulated or lower (272):
ACTB, ACTG1, ACTN1, ADIPOR2, ADORA2B, ADRM1, AGR2, ALDH1A3, AMIGO2, ANOS1, ANXA2, ANXA5, AREG, ARHGAP29, ARHGDIB, ARPC5, ASPH, ATF4, ATP1A1, ATP5F1B, BANF1, BCL7C, BLOC1S5, CALM2, CAP1,
CCDC92, CCL20, CCT2, CCT5, CD44, CD59, CDC123, CDH11, CDK2AP1, CFL1, CKAP4, CLEC2B, CLSTN1, CMPK1, COL4A2, COL5A1, COL6A3, COLGALT2, COX6A1, CRISPLD2, CSF2, CSF3, CST1, CST2, CST4,
CXCL1, CXCL2, CXCL3, CXCL8, DDX10, DDX21, DDX5, DENR, DKK1, DSG2, DSP, DUSP5, DUSP6, DYNC1H1, EBI3, EEF1A1, EEF1G, EIF3L, EIF4A1, EIF4A2, EIF4G1, EIF5, EIF6, EPAS1, EPHA2,
EREG, ERGIC2, F2RL1, F3, FADS1, FADS2, FAU, FDFT1, FERMT1, FN1, FSTL1, FTH1, FTH1P5, GANAB, GAPDH, GFPT2, GHITM, GJA1, GLRX, GNG12, GSDME, H2AC19, H2AC6, H2BC12, H2BC12L,
H3P6, HDAC1, HLA-A, HPCAL1, HSD17B10, HSD17B12, HSPA8, HSPD1, HYOU1, ICAM1, IDI1, IFNGR1, IFNGR2, IGFBP1, IGFBP3, IGFBP4, IL11, IL1A, IL1B, IL6, INHBA, INSIG1, ITGA2, ITGA5, JAG1,
KCTD12, KRT18, KRT81, KYNU, LAMB3, LAMC1, LAPTM5, LBR, LDHB, LDLR, LIPG, LPXN, MAPK1IP1L, MARCKS, MARCKSL1, MFAP2, MMP1, MSMO1, MT2A, NACA, NAP1L1, NDRG1, NME1, NPM1, NUCLEOLIN,
ODC1, OSMR, P4HA2, PABPC3, PCBP1, PERP, PFKP, PFN2, PHB2, PHC2, PHLDA1, PHLDA2, PLAUR, PLOD2, PMAIP1, PMEPA1, PODXL, PPA1, PPIA, PPIF, PPP3CA, PPT1, PRDX1, PRPF8, PRSS23,
PSMA7, PSMB4, PSMB6, PSMC4, PSMD14, PSMD6, PSMD7, PTDSS1, PTGS2, PTMA, PTMAP5, PTPRK, PTX3, PXDN, PYGB, RAB13, RAB5IF, RAN, RAP1B, RPL10, RPL12, RPL17, RPL19, RPL23A, RPL27A,
RPL3, RPL32, RPL39, RPL41, RPLP0, RPN2, RPS12, RPS15, RPS18, RPS19, RPS2, RPS23, RPS24, RTRAF, SAT1, SCG5, SEC61B, SERPINB2, SERPINE1, SERPINE2, SERPINH1, SET, SETP4, SGK1, SH2B3,
SINHCAF, SLC20A1, SLC25A3, SLC38A1, SLC38A2, SLIT2, SNAI2, SNRPF, SOD2, SOX9, SPANXB1, SPANXC, SPCS2P4, SRPRA, SSH1, STK24, STRAP, TARS1, TFPI2, TFRC, TGFBI, THBS1, TIMP1, TMEM109, TMEM132A,
TMX2, TNFRSF10B, TNPO1, TPBG, TPT1, TRIM8, TSC22D1, TSPAN8, TTC19, TUG1, UBB, UBC, UBE2S, UCHL3, UPP1, USP11, VCAM1, VEGFC, VIM, WASHC3, ZC3H11A, ZMPSTE24

Study: GSE44024
